Organism: Homo sapiens
Source: Enrichr library Sciplex Drug Perturbation Signatures 2025
Set type: genes differentially expressed after treatment with a drug or compound
Resource: https://jaspar.elixir.no/

Up-regulated or higher (498):
P4HA1, CUL1, MAP4K3, CLYBL, BCAT1, SLCO2B1, TUSC3, SLC7A5, TMEM117, SENP5, SSH2, ALKBH5, PPP1R9B, GNGT1, FAM120A, ZNF280D, SERGEF, RTN4, SEL1L, DERL1, SAE1, PPFIA1, ODR4, CDH12, OGT,
CLCN3, MMS19, RPLP2, VEGFA, RAB6A, TMEM165, PPIL2, ABTB2, FN1, MYDGF, DOCK9, FNDC3A, DYNLL1, RBFOX2, RDX, SLC38A6, TULP4, RPS7, TRAK1, GTF2IRD1, CREB3L2, AVL9, MTX2, CD63, PROC,
MYT1, SLC30A5, IDH1, SLC31A1, SCD, EIF4G3, ATF7IP2, TNPO2, PPP2R5C, SDHC, STIM2, SF3B2, DNAJC11, GNA12, TAF12, TMOD3, FNDC3B, NF1, VPS53, IMMP2L, TTC17, TLK1, CA8, TMEM181, TP53BP1,
SLC30A9, TMEM164, CAPZA2, AIG1, CANX, KLHL22, SEPTIN6, METTL8, STAT2, VPS26A, MED15, CHD9, TPCN1, ZMYM2, WARS1, GDI2, COX19, LRIF1, FKBP14, PLA2G12A, DMGDH, VAC14, PCSK6, SLC25A13, ANKRD11,
USO1, RUFY2, SIRT2, SLC35F5, LARP4, ESYT2, ARL8B, AP1G1, RPL37, IL1R1, PHACTR2, DPP8, DNAH8, SESN2, N4BP2L2, SLC6A8, LRBA, ROCK2, P4HB, COG7, AAGAB, NRXN3, PPIB, OS9, ELL2,
WWP2, VMP1, CDKAL1, ANKRD36C, AP2B1, NAMPT, DDIT4, TRIM24, ENOX2, ENOSF1, DIP2A, SPPL2A, TNRC6C, SETD2, ERP29, TPM4, SLMAP, SIK3, PDS5A, HERC4, EIF3A, OSBPL6, CALR, DCUN1D4, GNPDA1,
HMGXB3, PPIP5K2, HS2ST1, KMT2E, DENND4C, VDAC2, PLEKHB2, LGALS1, ZHX3, THOC2, COG5, PCDHB16, DCAF12, RAI14, DOCK8, ZZZ3, EEF2K, INO80, MAPRE3, HLCS, LRRC61, TEC, STT3B, CERS6, KIF21A,
EGFL7, SUGP2, TANK, LMBR1, THSD4, RPL8, HDLBP, NSMCE2, KLHL20, FNBP4, REV1, LMAN2, KCP, IQGAP1, NBAS, PRR14L, CNTNAP2, EEF2, FTO, GCN1, SLC35D4, DYNC2I1, STIL, PDLIM5, KDELR1,
IARS1, MAST2, HNRNPF, TYW1B, SLC6A4, DNMBP, NCOA1, MTCH2, VWA8, FGD6, SEC61A1, POM121, GNB1, SDHB, UBTF, PGM3, FLNA, TNRC6A, SLC18B1, RPS29, CYFIP1, ATP1B3, PHACTR4, CKAP5, TAF15,
HERC1, VWDE, SEL1L3, RINT1, NDUFA10, FYN, RAPGEF1, EFR3A, ATP11A, ZFC3H1, BRIP1, UBE2O, GRB2, DCAF10, RBM28, RPS6KC1, PLEKHA8, PITX1, FER, RPL32, SRGAP2, CLIC4, RAB1A, SKAP2, QRICH1,
CRKL, INTS6, DDX10, GTF2H3, RPL15, TMED5, RPS8, KEL, LOC112694756, WDFY3, ARFGEF2, ACTR3C, SEC24A, LARP4B, BLZF1, SASH1, RELN, THOC1, HSPA4, ZKSCAN1, SLC3A2, SUCO, TRRAP, DNM2, IST1,
SARS2, VPS8, HECTD1, ADNP, MTDH, ITCH, SPIRE1, CENPP, NIBAN1, AKNA, PRKRIP1, ZC3HAV1, RBM39, BICD1, MLEC, MYO9B, CDC42BPA, GCLC, AP3B1, SRP72, KATNBL1, DESI2, TBCE, PPARD, SUSD1,
SFTPA2, RNGTT, WWOX, DUSP16, NVL, TBCD, LSM8, NCOR1, CUX1, SREBF2, AFF4, AAK1, INVS, CCNL2, RPL36, MTREX, HUWE1, ZNF83, ICA1, NCALD, ST3GAL1, UBE2D2, MAD1L1, PRKAR2A, NPL,
FUBP3, ZBTB43, PTPN22, ATP11B, CRPPA, EXOC6B, MCPH1, SLC33A1, LDHA, FAF1, EPB41, ATXN2L, TMEM248, NOL10, ZNF431, PRKD2, RABGAP1L, USP8, FBXO28, STRBP, PCNX4, SND1, POLH, SLC25A21, TOX4,
CCDC138, MRPS25, TPD52L1, PRKN, YWHAG, PIGC, TRPS1, TENT2, SREK1, UBXN4, ZNF644, VPS35L, PFKP, MON2, LARP1, MARCHF5, GALNT11, RSRP1, NDUFV3, ERBB4, SEC24D, SOS2, COX7A2, UBA2, GSR,
CHCHD3, NIPSNAP2, SUMF1, XRRA1, MMP12, CEP135, RACK1, KDM4C, UVRAG, ZBTB38, SF3B1, PIK3C2A, CDK7, IBTK, TMEM41A, CLIP1, HSPA5, SLC37A3, SLC39A11, EFTUD2, TMEM131L, GTF3C1, ZFPM2, ATP6V1E1, MEF2A,
RPS11, SQSTM1, PDIA3, TRPM7, NUP214, KDELR2, MGST3, RPLP0, SGCG, TCF3, HOOK2, RUNX1, ASCC1, UQCRH, NT5DC3, KMT2A, R3HDM2, DARS1, SLTM, MTHFD1L, NSRP1, SEC31A, GOLGA4, ATF5, MAP4,
PPHLN1, DFFA, PDZD2, ATP2B1, ERO1A, COA1, RSBN1, RILPL1, ABHD5, CPQ, MYO18B, FBXO42, RERG, SACK1A, LDAH, ASXL1, SIL1, PPP6C, DEPDC5, ANKRD13C, NT5C2, FYCO1, MAP1B, LONP2, WTAP,
RBL1, UQCRC2, FHIT, ZNF791, MGAT5, GFPT1, FNIP2, DENND5A, DCP1A, ZFAND3, BTAF1, TRIM33, MMAB, RARS2, EZR, CAPZB, PMEPA1, DHX15, ASCC3, VPS41, POLK, ADAM17, ARF1, XKR3, YJU2B,
MTR, RNF10, NCOA7, OGDH, UGGT2, PFKFB4, DPY19L3, RPL12, ARCN1, CREB5, ZBTB37, FAM168B, LRCH3, CAMKMT, SOD2, CALU, ITGA5, RAB3GAP2, COG8, FLNB, NFX1, RNFT2, HAUS2

Down-regulated or lower (496):
HADHA, CAND1, CEP85L, SET, AFDN, CCDC91, F2RL3, ETV6, ST3GAL2, STXBP5, SETX, RNF24, SMYD3, SLC5A3, EIF4G1, AKAP9, NFIA, RHOA, PSMD2, NRDC, TPX2, ETV1, ANKRD12, PHTF2, AMBRA1,
E2F3, ADGRE5, ZBTB44, EPS15, PIBF1, RSL24D1, ECPAS, BCL2L1, CCND3, POLE2, MUSK, PRKCB, PTK2B, SRRM1, NCAM2, PANK2, DAPK1, LNX1, MYO16, LSG1, ABCC1, MRPL13, TAGLN2, RORA, GALK2,
PRR16, RPS6KA5, RREB1, KHSRP, CAP1, MBTD1, NCOR2, LRP8, HIC2, CMBL, ADIPOR2, NCOA2, BORCS5, KIF2A, IGF2BP2, SORT1, SFMBT2, NMU, CHST11, AK1, CHAF1A, RHBDD2, OGA, OTUD5, PIK3CB,
STX5, CDK12, ARL15, ATG7, ZNRF1, KCNQ5, GOLM2, SUSD6, TTC28, MYO9A, CFH, RBM15, PNPT1, ARID1B, DLGAP4, ARFGEF1, ADAMTS3, ARHGAP12, ESYT1, SLC6A6, MARCHF6, KDM2B, FOXP1, PAN3, HBA2,
TGFB1, IGF2BP3, ZMYND8, LDLR, MED13, BCR, HDGF, LYN, MED13L, KIF18B, GSTO1, GTF2E2, PRKCA, DENND4A, RBL2, AFF1, SSBP3, ADCY7, ETFA, MED27, P2RX1, ZBTB20, TNRC6B, ALDH1A2, H4C8,
WAC, UBAC1, CCNY, FAM178B, YES1, GAPDH, NCAPD2, UBXN7, DDHD1, AFG2A, RSBN1L, ATOSA, H2AC6, PSMD1, PTPN7, DCHS2, SERINC1, STAT5A, TPR, CPED1, PLCD1, BACH2, MYO3B, TNFRSF1B, AGAP1,
TRIP12, SPTB, GALNT2, VPS72, TIAL1, HNRNPU, SLC2A3, RPS5, PTPRJ, MBOAT2, ATP6V0A1, TEX2, CBFA2T3, FARS2, NUFIP2, GLUL, CDK13, SMC4, GATA2, MTFR1, PPP2R2A, FBXO17, VPS13D, IPO9, HSPG2,
MCAM, MAST4, ARID3A, PAIP2, EZH2, ENO1, PPP6R3, MFGE8, UBC, SIPA1L1, RICTOR, AGFG1, USP9X, LRCH1, SERF2, ARHGEF3, SNX9, TIMP1, ANGPT1, STON2, HBS1L, SFSWAP, ZNF609, FDPS, ZEB2,
KLHDC10, PSME4, NUSAP1, H2AZ2, ZNF518A, TAF2, KANSL1, NPAT, RERE, FARSA, SPIDR, PLEKHM3, HIBADH, DBT, RANBP2, POLE, ARID2, DSTYK, CLTCL1, TAF4B, JARID2, UBE2D3, SMARCC1, HBZ, DNAJC6,
ITGB1, MRPS27, ABCC5, POU2F1, AP2M1, RBM41, MAPK8, NUP153, ATXN2, MYO18A, NR1H2, GLS2, AHI1, GSE1, MYO1D, PRKCSH, SYNGAP1, KMT5B, HSPA9, PPP1R12A, SAMSN1, TFDP2, IP6K1, CCDC57, RFWD3,
ATP11C, PRPF40A, MAP3K20, HSP90AA1, ACTN4, VIM, ADGRV1, PSMA1, STAG2, KIAA0319L, TFCP2, PLEKHH2, DCAF6, DOCK11, KAT6A, IFNAR2, POTEF, NCOA3, TENM1, YIPF6, FBXL20, ANK1, HMGCS1, ANAPC5, IQGAP2,
GSTCD, DLK1, DNMT1, GATAD2A, STK40, ANTXR2, HNRNPR, MARCHF8, TBL1X, TTC7B, THADA, MAP4K4, SON, PHB2, GATAD2B, NCAPD3, NUMB, RIPOR3, STK24, URI1, HBG2, GRAP2, CAVIN1, RPL27A, WDR44,
MLXIP, ANKRD28, GLO1, NFATC3, BCL2L13, MCM4, USP48, NAP1L4, CNOT6, TANC2, VCL, H3-3B, CDK6, TASOR2, BMP2K, ARHGAP6, CDC42SE2, SATB2, REV3L, EIF3M, MARF1, SNRPB, TPGS2, TPST2, WASF2,
HMBOX1, PARD3, LPIN1, LTBP1, SYNJ2, MKI67, CADM2, CKB, SCG3, YAF2, CDCP1, NRF1, CENPF, ANK3, SMAP2, RB1CC1, HOMER1, STAT3, HSPH1, CARD11, ATP6V0E1, TMC6, ADAMTS14, CNKSR3, BRAF,
MACF1, YIPF4, MBD5, CENPC, FAM171A1, CFAP161, TBL1XR1, TOP2A, POLA1, PLCL1, MTCL2, TTI1, JUP, MSI2, TET1, TFPI, VKORC1L1, TSC22D2, USP32, KIF13A, SLC25A37, TOP2B, HDAC1, NEDD4L, CR1L,
SMG1, USP34, ZRANB3, ELAPOR2, HIPK3, TAF3, CNOT10, SMAD3, CAPRIN1, CORO2A, PTMA, SBNO1, HIPK2, AMOTL1, AUH, DCAF7, FYB1, NAA15, PCM1, RNF213, ELF2, JMJD1C, TAOK1, ATP2A3, PTGES3,
BPTF, PCMT1, METAP1, SOS1, DDX46, PCCA, STMN1, TCF12, FGF13, MCM6, CDC45, POLR1B, STAT5B, AGO2, CAPN2, NOL4L, KLHL24, HIP1, CBL, CLIP2, RAB31, HBG1, GLG1, ARID4B, ADD3,
KDM6A, NFAT5, NIPBL, PARD3B, MBNL1, HECTD4, SF3A3, QKI, SPTBN1, NAA50, NR2F2, PLSCR1, PROS1, SGMS1, MORF4L1, PRKAR2B, GNAQ, HBE1, IFT25, LARS2, ZC3H13, KANK2, FBXL5, EMP3, FKBP5,
MAP3K5, UBR5, PCDH9, FBH1, GABRE, BCAS3, LAPTM4B, UBB, SMIM44, MTHFR, RPS4X, EP300, NR6A1, ASPM, CABIN1, TFRC, BBX, MACO1, PRKD3, RANBP10, EIF5B, UIMC1, SCN9A, NCKAP1, ZER1,
CTBP2, UFD1, RRM1, MYB, ELOVL6, SCAF4, HNRNPC, CEP83, CASS4, CEP350, HSPB1, ABL1, IARS2, UTP20, GPC5, CHD4, ATP2A2, ST6GAL1, DIAPH1, PACS1, ARHGAP21

Gene set: K562 ENZASTAURIN 10UM 24H
